Organism: Homo sapiens
Source: CM4AI KOLF21J CRISPRi Gene Perturbation Atlas, Harmonizome

Up-regulated genes (287):
TMPRSS11E MAP7D2 CD1C SLC9D1 GDPD3 EFHB PLIN1 GPA33 ALX4 KCNJ13 OR2AG1 LEMD2 ANKS4B NOTCH2NLR HAS1 CLEC2L NHLH1 SLC6A13 SHBG RTN1 TMPRSS15 ALDH3A1 TNFAIP3 TRIM7 OR2F1
C22orf42 GAP43 LRRC55 XDH CACNA1I RHEB SLC2A9 FMR1NB IRF5 BRINP3 CATSPERZ KCNK4 SCNN1G RAB3GAP1 ZC3H12A COL12A1 ADGRL4 PACRG CD44 GSDMA GAL DYNC2I2 CD164L2 TTL LILRB4
KLHDC8A PNMA6A ACOT12 PTPN7 CNNM2 HLA-DRA SERTAD4 TEX46 ALX3 LRRIQ4 NOXO1 CYP3A4 WDR93 LMF1 ADAMTS15 ZNF703 MYLIP CASQ1 KLF4 ZNF567 KLHDC8B OTOF NXPE4 POLR3H HES7
ZPLD1 ABCA2 PLEKHD1 MCF2L XK ZNF230 AIPL1 MTFMT SLC46A2 PKN3 TSPAN32 CYSLTR2 TDRD9 PCDHGC5 CYP2C8 CHD5 GFPT1 IRGM ADAM11 GDPD4 SCG2 CHODL KCNH3 KLF7 LCN10
GUCY2D KLHDC1 FHIP1B AQP4 CABIN1 ARL11 WFDC8 FBXO2 PTPRN MEIS2 ABLIM3 EOLA1 NOXRED1 B3GALT9 AOAH PDZD9 IDO2 PECR LAIR1 RUFY4 PLK5 ASCL3 SLC9A2 ADGB NPB
POPDC2 TDRD7 UNC5A DUSP26 PKP3 C2orf78 CFAP58 HEYL C20orf204 ITGAD RNF113B MZB1 CXCL13 ORM1 SPMIP3 BOLA2B FAM53B TBC1D28 MR1 AMER2 SLC22A14 SFTPD BRCA1 PITPNM1 ADH6
C3 ERAS MST1 NPHP4 AGBL1 LAYN PTCH2 LOC112694756 OAS3 PLD6 MISP F7 BST1 CCDC63 USP17L7 CFAP184 ATP1A1 TMEM255B FAM133A LMOD2 PXDNL VPREB3 LRG1 RAD51AP2 TLE6
CP PLAC1 ASB16 ISLR ERICH5 ZNF488 CD1D ADAMTSL5 BTC RET CATSPER3 ITIH4 TTBK1 NOD2 G0S2 SLC9A4 GPRASP3 LOX HBEGF UTRN MOS SP140 NDC1 ANKFN1 CD300A
REEP1 OOSP3 STRC AGBL4 BAIAP3 TMEM178A ECEL1 NR1I3 SEC23IP ACSL5 SCN1A DLK2 HBD IQCC NOX3 GABRD TMPPE RIIAD1 SERPINB4 S1PR5 MYLK2 RAB35 TGFB3 CPTP LCT
FBXW8 SLC52A1 CLC RPL3L KCNQ1 TBC1D3L ANKFY1 ZNF442 IMPG2 MICALL1 HMX2 OR2A14 CFP C1orf167 MICOS10-NBL1 FBXO48 CIST1 EXOC3L1 MS4A1 GH2 FRMPD2 ART1 ZNF554 NLRP10 FGF16
TP53INP2 PYGM PRR15L MYG1 SHC4 MLIP HTR3E BTBD16 BHMT2 HSPA12A TERT TMEM238L MYCT1 COLEC10 SOX18 AK5 UBE2U TEX55 SLC7A13 ZNF792 AREG LDLRAD2 AJM1 CHRNB2 ENTPD5
NUTM2G PAH ARSA LMNTD2 RGS8 SCD5 TGM6 CADM4 RFPL3 HYPK KCNRG OR56A3

Silenced gene: COPS8
